Organism: Homo sapiens
Source: Enrichr library L1000 Kinase and GPCR Perturbations
Set type: genes differentially expressed after knockdown, knockout, mutation or overexpression of the named gene
Resource: https://clue.io/

Up-regulated or higher (300):
SIX5, DCAF13, GUCY2D, ABCB6, PART1, IQSEC3, PPIAL4A, ADAM18, ST6GALNAC2, ADRB3, GABRR2, CNGB1, SGTA, NCAM1, NRDC, SUV39H2, ERCC1, FOXP3, SDK2, TIAM1, ADAM30, LATS1, ZNF446, KCNG1, FUT5,
NUDT9, PTK6, EPHA1, OAZ3, LPCAT4, USP22, BAGE, KCTD2, GSTT4, KCNJ6, SOCS7, TAT, KCNV2, ATF5, TRADD, MYO19, PBOV1, NPAS1, ACTL6B, DLK2, UBXN6, RASA3, NCOA3, TM9SF2, SLC35A1,
PDX1, EPN3, AMBP, LCOR, MMP16, NOL10, GNL1, LOC157562, LZTS1, MYCNOS, HNF1A, MKRN3, CFAP74, FN3K, DHX29, DRD4, PDE10A, PEX16, TCL6, TLX2, LOC646934, HDGFL3, FGF8, NDUFAF5, GLP1R,
BPNT1, KLHL9, GPR63, MIER2, PNMA3, MLLT10, PFKFB2, TPPP, CHRNE, HR, LMNA, MADD, PLA2R1, RIMS1, CYP2D6, IDUA, TRAPPC9, OR7E19P, CRYBA4, MAPK8IP3, ETV2, CYSLTR1, KIF25, GPR32, SNAP25,
FSCN2, EXD3, GP5, SHANK1, TJP3, GTPBP10, GNAI3, ELAVL4, FRMD1, SSTR5, ZNF510, GFER, KCNK7, NGB, RPL37, PPP2CB, WDR7, SREBF2, SLC25A30, CEP250, MED16, SBF1, SCARB1, FOXL1, CRACDL,
SNAP91, TSSK2, SPRR2C, LOC257152, MYEF2, GDAP1L1, PACSIN3, AKIRIN2-AS1, GPATCH3, APC2, KPNA5, B4GALNT1, TMOD2, IKBKE, UNC5C, SAMD14, LRRC36, ITGB3, OPRM1, KIAA0586, LPAR2, SPTBN2, CA5A, BRF1, ENOX1,
RS1, POU3F4, LINC02249, CEP164, KRT85, GLRA3, LPAR4, TMEM151B, FLJ13224, CADM3, TRBV10-2, CABP2, SNW1, ZMAT4, TAS2R3, ZNF613, DNAJA4, MRPS12, PRKAR1B, LOC399904, ADAM20, AP4E1, KCNJ9, ZNF280A, OPRD1,
AAR2, CRYBB2, SAA3P, NFKB2, HCRTR1, SAFB, THAP3, DUX4L8, SOX14, POLRMT, SERPIND1, ALPI, TRMT9B, SEZ6L, STMN2, PCYT1B, OR7C1, BLZF1, LRRN2, SNCG, GJA9, SLIT1, GPC1, GFPT1, TUT1,
TBKBP1, PLEKHA2, SCAND2P, CXCL2, DOCK9, HCG9, PRPSAP2, SPATA31F2P, IGSF9B, PRPS1L1, FZR1, PLA2G3, CDH7, XYLB, LMTK2, RMND5B, WRNIP1, RPS23, GRAP2, LINC01587, SLC18A3, ADAMTS20, PNLIPRP2, SULT4A1, SBSPON,
HTR1E, CDC14A, GJB5, TREH, TNP2, HNRNPU, PTH, KRT3, ICAM3, DTNB, THOC5, HEMK1, DOK4, TLE6, PLCB2, HOXD12, HNRNPA3P1, ICE2, NR1H2, PPEF2, OSGIN2, XRCC6, YOD1, CRYBG2, TOMM70,
HTR3B, FAM182A, ADGRB3, SLC6A2, GPR85, OPRL1, PRLR, GUCA1B, OR7E24, RUNDC3A, GPR68, SGSM3, C5AR2, LOC100508797, MYCN, TBX1, DOHH, NFKBIL1, SLC4A10, SERPINB13, TRIM10, SOCS3, LOC145678, NECTIN1, FETUB,
GUCY2F, KXD1, NSG2, MYH14, VPS9D1, GOLGA6A, IQSEC2, SUPT20H, ANKRD36BP2, MCF2L2, SYNGR3, PSORS1C1, AARS1, FAM163A, MAST1, SEMA3D, CRHR2, PDE12, YJU2, PCDHB3, RCAN3, FBXW10B, PSEN2, SHC3, NPY2R

Down-regulated or lower (300):
RPL7, PHAF1, RBMX2, BIRC5, NEK1, IL1RAPL2, COQ8B, OR2J2, CCDC30, GON4L, SLCO1A2, VAMP5, RPS27, PAX2, EIF1, ADAM7, CHRNA6, MIA2, CDC45, DENND2D, IL36R, SNX27, ATG10, SZRD1, H2BC13,
MTRF1L, KCNJ14, HAT1, EIF4EBP2, GSTCD, ID2B, CD5L, LOC100272228, DLX4, LUC7L2, CLCN7, IQCK, MSH6, OTUD4, U2AF2, DBF4B, JPT2, OR1A1, BST1, MYF6, HABP4, ADI1, RPS13, AKAP3, IFNA6,
OTUD7B, EHMT1, PHKG2, HCG4B, GABRQ, ULK4, DDR1-DT, ATF7IP, CALD1, FHL3, SMIM14, PPP1R3A, PDE6A, SPINT3, TPT1, ZIC4, RNF114, AMOT, TLE1, RPL9, KMT2A, RAPSN, IRS4, CYSLTR2, PRKACG,
RPL17, PCNA, CYLD, DDO, RPL13A, PRR14, ATXN3L, ZNF778, SIX6, SIGLEC7, NSUN7, SHMT1, TTLL5, SLC75A1, PUM1, ISOC1, STAT2, ELSPBP1, METTL2B, NUDT7, ZZEF1, MUSK, LYZL6, EYA3, ZNF695,
RPL34, SLC16A10, N4BP2L1, CCT8, KLHL29, EMX1, LGALS8, RPS6, HOXC13, SARDH, GRK4, CYP2A7P1, KRT84, HERC3, ANKRA2, HIRIP3, ZNF3, LOC647070, MAMLD1, TRAPPC10, KAT8, FKBP15, ZMYM4, H4C6, SLC66A3,
AKAP9, GPX5, RAB40A, VPS53, NACA, VPS37A, ZNF614, CRISP1, MS4A5, NRF1, CACNA1G, NASP, PRDM13, KCNA2, GML, CDK4, DCTPP1, PREX2, PAX7, CCDC102B, DYM, CDKL3, TLR8, RPIA, RFX3,
LINC01711, SLC8A1, RREB1, ZNF764, ZNF442, IFT22, CHRNB1, DUS4L, ZNF44, GPR52, DNAJC16, BRD7P3, NPHP1, MTOR, PPP4C, DEFB126, DOP1B, TNNI3K, ZBTB7A, KNL1, RPE65, OXSR1, EDDM3B, PLEKHH3, SIGLEC8,
POFUT2, AGRP, USP7, EDDM3A, GPR157, IL21, OSM, ZBTB32, IL12A, TADA2A, ABCC9, RPL30, PLEKHM2, MGAT5, NSD1, G6PC2, RADX, CNDP2, S1PR2, LARGE1, SOS2, HUWE1, ZNF174, LILRP2, DNAJC8,
RHO, UTP14A, METTL8, CHRNB3, MECP2, ZFR2, SSTR1, CNGB3, EDA, IFT56, DDX28, MYO3A, DNPEP, PRKN, LOC730227, PDE6H, HOXD13, FASLG, ARSB, GOLGB1, TAF6L, ARHGEF10, INPP5B, LOC100507619, TAS2R7,
IVD, PMS2P2, PDGFB, CASP3, CDKN2AIP, RPN1, IFNAR2, PAPOLG, TRPC7, NRL, IL10, PLEKHF1, EXOSC10, EPCIP, HOXB8, SMC4, FOXC2, PHF8, COL4A3, AOC2, CLCN4, TRAPPC3, RASAL2, NEUROD4, RUNX1,
ADRA1A, MTNR1B, ELAC1, ING2, APAF1, CACNG1, CYTH1, NELFA, EPS15L1, RPL10, HDAC3, HADH, SCIN, TACR1, P2RY10, CHRM2, VWA7, ARHGAP24, TEF, CLDN14, AGFG2, ZNF362, DMC1, SLC6A7, FGD2,
FAABTP, BICDL1, H2AC15, CCDC85C, NOS1, GP1BA, C14ORF56, CCDC93, SPTLC2, GPR31, LGALS13, FOXE3, S100A6, TIMM17A, POLQ, CERNA1, GRN, URB1, SPAG11B, PTPN22, SPEN, TRPC3, SH3BP2, RPL27, RABL3

Gene set: PHKG2 knockdown 96h HT29
